Silenced gene: TDRD7
Species: Homo sapiens
Database: CM4AI KOLF21J CRISPRi Gene Perturbation Atlas, Harmonizome

Up-regulated genes (273):
AADACL4 ABHD1 ACTC1 ADAMTS19 ADM5 AKAP14 ALK ALKAL1 ALOXE3 AMN ANGPTL5 ANKRD61 ANO8 APOH ARHGAP28 ART4 ASB9 ASTL ATP5ME AZGP1 BATF BBS5 BFSP2 BHLHA9 BTG4
C1orf105 C8orf48 C9 CAMLG CAPNS2 CAPS CBLIF CCDC17 CCN6 CCR3 CCR6 CD180 CD300LF CD300LG CD8B CEP126 CEP57L1 CFAP107 CFHR3 CHCT1 CHORDC1 CHTF8 CIMIP7 CLCA2 CLCNKB
CLDN18 CLTA CLTRN CNNM2 CNTNAP3C COMT CPED1 CRYBB3 CSRP2 CXCL11 DDX5 DEFB131B DEPP1 DIO1 DMRTB1 DNAH10 DNAJC5G DNMT3A DPPA3 DPY30 ECM1 EDN1 EGFLAM ENTHD1 EPB42
EPCIP ESPNL EVPL FAM209A FGF4 FGFR3 FGR FNDC8 FOXA2 FOXC1 FOXE3 FPR2 FPR3 GABRR1 GADD45G GAL3ST4 GCKR GJB3 GNB4 GNRH1 GOLGA8R GPR179 GPR22 GPR35 GPRASP1
GRM4 GTF3C6 H3-5 HEY1 HGD HMGCLL1 HMX3 HPX HS3ST6 HSF4 IDI2 IER5L IFI27 IGFBP7 IKBKB IL36R IL4 IP6K3 ITIH2 ITPK1 JAML KAT2A KATNA1 KCNG2 KIAA1755
KIFC2 KL KLK7 KLLN KMO KNG1 LBP LCA5 LIN28A LINC02798 LRIG3 LRRC36 LRRC37B LRRC70 LY6K MIA MISP MLST8 MMP20 MOG MPZL2 MROH8 MRPL30 MS4A12 MTERF4
MTUS1 MXRA7 MYL4 MYO7A NACA NAV1 NPIPA8 NPY5R NRIP2 NTS NUTM2G OGFOD3 OR2AJ1 OR2J3 OR51M1 OR56A3 OR8D4 OVCH1 PAGE4 PAPOLB PCDHB10 PDCL2 PFDN1 PFKFB1 PGBDF
PHACTR3 PHOX2A PIK3C2G PKD1L1 PKLR PKN1 PKP1 PLA2G10 PLEKHG5 PLPP4 PMEL PORCN PPIL6 PPP1R14C PPP1R35 PRDM1 PRH2 PRM1 PRPF3 PRSS27 PRSS53 PSORS1C1 PTGS1 PTH2 PTPRD
PXDC1 RAB37 RAD51AP2 RALA RASGEF1B RASL11A RBM20 RFPL3 RGL4 RLN1 RNF170 RNF183 RPL4 RRBP1 RSAD2 RSPH14 RTL5 RWDD3 RXFP1 SACK1A SCARA5 SCRN1 SCRT2 SDR16C5 SELENOM
SEMG1 SERPINA6 SIGLEC15 SIM1 SLC13A5 SLC23A3 SLC25A34 SLC46A2 SLCO2B1 SLFN11 SMG5 SMIM10L1 SMO SOX5 SPDYE6 SPMIP9 SPRR2A STAU1 SUB1 TACR2 TADA1 TBC1D7-LOC100130357 TDRD6 TECTB TFEB
TMEM176B TMEM203 TMEM278 TMPRSS6 TMPRSS7 TOX3 TRPC4AP TRPV3 TSGA10 TSLP UFM1 USP2 VRK3 WDR72 XCL1 YY2 ZFP3 ZFPM1 ZFPM2 ZNF212 ZNF512B ZNF804B ZSWIM6
